# CPC015 HEPG2 6H-ouabain-10.0

Organism: Homo sapiens
Source: Enrichr library LINCS L1000 Chem Pert
Set type: genes differentially expressed after treatment with a drug or compound
Resource: https://clue.io/

Up-regulated or higher (87):
- ACAP1 (ArfGAP with coiled-coil, ankyrin repeat and PH domains 1)
- ACKR4 (atypical chemokine receptor 4)
- ADAMTS2 (ADAM metallopeptidase with thrombospondin type 1 motif 2)
- ADCYAP1 (adenylate cyclase activating polypeptide 1)
- AGO2 (argonaute RISC catalytic component 2)
- AMPD1 (adenosine monophosphate deaminase 1)
- AMPD2 (adenosine monophosphate deaminase 2)
- ANKRD10 (ankyrin repeat domain 10)
- ANXA4 (annexin A4)
- APEH (acylaminoacyl-peptide hydrolase)
- APOBEC3A (apolipoprotein B mRNA editing enzyme catalytic subunit 3A)
- AQP1 (aquaporin 1 (Colton blood group))
- AQP8 (aquaporin 8)
- ARHGAP25 (Rho GTPase activating protein 25)
- ARTN (artemin)
- ASPH (aspartate beta-hydroxylase)
- ATG12 (autophagy related 12)
- ATP2B1 (ATPase plasma membrane Ca2+ transporting 1)
- BCAR3 (BCAR3 adaptor protein, NSP family member)
- BEND5 (BEN domain containing 5)
- BRF2 (BRF2 general transcription factor IIIB subunit)
- BTD (biotinidase)
- C5 (complement C5)
- CA14 (carbonic anhydrase 14)
- CA4 (carbonic anhydrase 4)
- CAPN10 (calpain 10)
- CARMIL1 (capping protein regulator and myosin 1 linker 1)
- CASP6 (caspase 6)
- CCDC81 (coiled-coil domain containing 81)
- CCDC92 (coiled-coil domain containing 92)
- CCL18 (C-C motif chemokine ligand 18)
- CD44 (CD44 molecule (IN blood group))
- CDC42EP1 (CDC42 effector protein 1)
- CENPE (centromere protein E)
- CGREF1 (cell growth regulator with EF-hand domain 1)
- CH25H (cholesterol 25-hydroxylase)
- CHD8 (chromodomain helicase DNA binding protein 8)
- CISD1 (CDGSH iron sulfur domain 1)
- CLDN7 (claudin 7)
- CMC2 (C-X9-C motif containing 2)
- COL11A1 (collagen type XI alpha 1 chain)
- COX7C (cytochrome c oxidase subunit 7C)
- CPA2 (carboxypeptidase A2)
- CRHR1 (corticotropin releasing hormone receptor 1)
- CRHR2 (corticotropin releasing hormone receptor 2)
- CTNND1 (catenin delta 1)
- DDR2 (discoidin domain receptor tyrosine kinase 2)
- DHRS7 (dehydrogenase/reductase 7)
- DOCK1 (dedicator of cytokinesis 1)
- DPM2 (dolichyl-phosphate mannosyltransferase subunit 2, regulatory)
- ELAC2 (elaC ribonuclease Z 2)
- EML3 (EMAP like 3)
- EPB41L2 (erythrocyte membrane protein band 4.1 like 2)
- ERAP1 (endoplasmic reticulum aminopeptidase 1)
- ERG (ETS transcription factor ERG)
- FBXW10B (F-box and WD repeat domain containing 10B)
- FOXF1 (forkhead box F1)
- FXR2 (FMR1 autosomal homolog 2)
- GHITM (growth hormone inducible transmembrane protein)
- GNA11 (G protein subunit alpha 11)
- GNG5 (G protein subunit gamma 5)
- GYG2 (glycogenin 2)
- HDAC6 (histone deacetylase 6)
- HFE (homeostatic iron regulator)
- IFNA2 (interferon alpha 2)
- IKBKE (inhibitor of nuclear factor kappa B kinase subunit epsilon)
- ITCH (itchy E3 ubiquitin protein ligase)
- ITGB2 (integrin subunit beta 2)
- ITGB3 (integrin subunit beta 3)
- JPT2 (Jupiter microtubule associated homolog 2)
- KAT6A (lysine acetyltransferase 6A)
- KCNS3 (potassium voltage-gated channel modifier subfamily S member 3)
- KIF5C (kinesin family member 5C)
- LOX (lysyl oxidase)
- LSM14A (LSM14A mRNA processing body assembly factor)
- MPIG6B (megakaryocyte and platelet inhibitory receptor G6b)
- NUCB2 (nucleobindin 2)
- NUSAP1 (nucleolar and spindle associated protein 1)
- PODNL1 (podocan like 1)
- PRSS23 (serine protease 23)
- SERPINA6 (serpin family A member 6)
- SORBS3 (sorbin and SH3 domain containing 3)
- TGFB2 (transforming growth factor beta 2)
- UBQLN2 (ubiquilin 2)
- UTP14A (UTP14A small subunit processome component)
- ZNF512B (zinc finger protein 512B)
- ZWINT (ZW10 interacting kinetochore protein)

Down-regulated or lower (74):
- INF2 (inverted formin 2)
- JMJD7 (jumonji domain containing 7)
- MVB12B (multivesicular body subunit 12B)
- ALDOB (aldolase, fructose-bisphosphate B)
- RFC2 (replication factor C subunit 2)
- YIPF1 (Yip1 domain family member 1)
- KIF22 (kinesin family member 22)
- PPFIBP2 (PPFIB scaffold protein 2)
- ALPK3 (alpha kinase 3)
- PTPN22 (protein tyrosine phosphatase non-receptor type 22)
- RREB1 (ras responsive element binding protein 1)
- CNOT3 (CCR4-NOT transcription complex subunit 3)
- ZNF586 (zinc finger protein 586)
- IQGAP1 (IQ motif containing GTPase activating protein 1)
- SLCO5A1 (solute carrier organic anion transporter family member 5A1)
- BIRC3 (baculoviral IAP repeat containing 3)
- CYLC1 (cylicin 1)
- SEC63 (SEC63 protein translocation regulator)
- HMOX1 (heme oxygenase 1)
- DNAJB12 (DnaJ heat shock protein family (Hsp40) member B12)
- RFPL2 (ret finger protein like 2)
- PPP1R14B (protein phosphatase 1 regulatory inhibitor subunit 14B)
- IGHM (immunoglobulin heavy constant mu)
- CENPC (centromere protein C)
- AMIGO2 (adhesion molecule with Ig like domain 2)
- DICER1 (dicer 1, ribonuclease III)
- DOCK6 (dedicator of cytokinesis 6)
- EDA2R (ectodysplasin A2 receptor)
- CD2BP2 (CD2 cytoplasmic tail binding protein 2)
- PLXNA1 (plexin A1)
- SYTL2 (synaptotagmin like 2)
- EGFR (epidermal growth factor receptor)
- FAM120A (family with sequence similarity 120 member A)
- FHL1 (four and a half LIM domains 1)
- ALDOA (aldolase, fructose-bisphosphate A)
- COL18A1 (collagen type XVIII alpha 1 chain)
- CLEC2B (C-type lectin domain family 2 member B)
- CD7 (CD7 molecule)
- AUP1 (AUP1 lipid droplet regulating VLDL assembly factor)
- SLC19A4P (solute carrier family 19 member 4, pseudogene)
- PPIA (peptidylprolyl isomerase A)
- EID1 (EP300 interacting inhibitor of differentiation 1)
- CHIC2 (cysteine rich hydrophobic domain 2)
- HSPH1 (heat shock protein family H (Hsp110) member 1)
- PPAN (peter pan homolog)
- RPL18 (ribosomal protein L18)
- SLC3A2 (solute carrier family 3 member 2)
- RGS5 (regulator of G protein signaling 5)
- APRT (adenine phosphoribosyltransferase)
- SLC29A1 (solute carrier family 29 member 1 (Augustine blood group))
- ALDH9A1 (aldehyde dehydrogenase 9 family member A1)
- AGXT (alanine--glyoxylate aminotransferase)
- EML3 (EMAP like 3)
- CYP2E1 (cytochrome P450 family 2 subfamily E member 1)
- CLEC1B (C-type lectin domain family 1 member B)
- GNAT1 (G protein subunit alpha transducin 1)
- RFX1 (regulatory factor X1)
- TBX5 (T-box transcription factor 5)
- LOC400084
- PHKA1 (phosphorylase kinase regulatory subunit alpha 1)
- TBP (TATA-box binding protein)
- LPGAT1 (lysophosphatidylglycerol acyltransferase 1)
- SSTR3 (somatostatin receptor 3)
- CACNB2 (calcium voltage-gated channel auxiliary subunit beta 2)
- CPOX (coproporphyrinogen oxidase)
- CNOT8 (CCR4-NOT transcription complex subunit 8)
- C3 (complement C3)
- CXXC1 (CXXC finger protein 1)
- HFE (homeostatic iron regulator)
- ILF2 (interleukin enhancer binding factor 2)
- IFI44L (interferon induced protein 44 like)
- MELK (maternal embryonic leucine zipper kinase)
- EXTL1 (exostosin like glycosyltransferase 1)
- KXD1 (KxDL motif containing 1)
